Gene list: GSE148096 1 V 0 ERLOTINIB HUMAN
Species: Homo sapiens
Database: Enrichr library RummaGEO DrugPerturbations 2025
Study: GSE148096
Set type: genes differentially expressed after treatment with a drug or compound
Resource: https://rummageo.com/

Up-regulated or higher (776):
SYNPO HBP1 AJUBA SCAMP5 PNPLA8 EHF PPT2 ERBB3 FBXL20 SINHCAF EEIG1 RARG GOLPH3L MED28 CSAD PJVK ACVR1 MMAB GOLM2 H3-7 PEX11A FGD3 F11R GARS1 AMPD2
TRIM52 TRIM66 SORCS2 BIRC3 PDSS2 PTPRH GPRC5B CYP2A6 ADGRG3 ACSBG1 SC5D H2BC5 AARS1 PDP2 GCLM MYO15B STK38 RMND5B BCLAF3 PARP9 GSTK1 PRKCD TTBK1 GMDS SEMA3E
PCDHB16 CYP1A1 SLC35F5 TMEM67 UBA7 RFX5 KLF5 LGALS3 WDTC1 RSL24D1 TMEM230 TFDP2 TSPYL4 ATL1 CEACAM19 SLC3A2 PIH1D2 IFT80 YIPF4 TMCO4 ZBTB47 BCL2L11 PLCG2 NUB1 WDR5B
FBXL17 RHOU ZNF181 UCP2 MCF2L PLAC1 HMGCS1 ATF4 RCN1 SELENBP1 APOBEC3F CA13 HERPUD2 PCBP3 TRIM17 FAAH2 PIK3C3 NARS1 MAFB CFAP73 SIAH1 DENND6B SMPDL3A C1orf21 WNT5A
IFRD1 LHPP ANKZF1 EFNB3 PPM1M ARL8B CCDC82 CP MAP3K8 ABHD4 TMTC2 RTN2 ZKSCAN2 MUC15 PDIK1L NFKBIZ KLHL5 RHD ADHFE1 MYLIP TLR10 RDH11 NTN4 KLK6 AKR1C2
INAVA ELF3 SYCP2 PHGDH MAVS ANKRD10 RAB11FIP4 GCNT2 TTC32 GRHL1 CREG1 DDR2 SRD5A2 EFHC1 EPB41L4A KRT13 ZNF419 ANXA4 S100P BTN3A1 APOL6 CCPG1 ZHX2 GLS2 BCAS1
IRF9 AKTIP H2BC26 SEL1L3 NFATC4 PLEKHG6 SLC1A4 SH3YL1 FBXO32 ZXDB SLC39A2 SMIM5 RPS6KA2 MUC1 TERB2 APOBEC3B SUSD6 ERMP1 CHMP5 LMO2 IQCK WWC3 RBM47 SYT17 INHBB
FGF11 ATP2C2 CREBRF BCKDHA EFNA1 CCNL2 LMNB2 OTUD1 IFI16 CYP1B1 NLRC4 PHLDB1 MMP13 RIOK3 KRCC1 INSIG1 ATP6V1C2 PCMTD1 CYP4F12 GLRX TRIB3 ALDH1L2 AUH ABCA5 RNF11
TCHH CD37 CCNG2 EFR3A COL4A3 SERINC3 IKBKB PLAAT2 IRAK4 HDAC5 TMEM117 P2RX4 ACOT2 NAB1 BMF VLDLR UBE2G1 H2AC6 TSC22D3 ARHGAP9 RABL2A GRB7 COG8 VAMP1 KMO
KCTD15 DENND11 PKD1L2 CTBS AQP3 SLU7 PYCR1 SPX ITPRIP CDS2 ATG13 SERPINB1 KLHDC7B TMPRSS4 PMAIP1 ZNF740 TRPV6 CARD6 TSKU MPPE1 GCLC DCAF6 KLC4 AKR1C3 TBC1D16
ZBTB1 ACSL5 TPRG1L CCDC92 STON1 CREBL2 UTS2R INPP5K MXD4 MON1B TMEM150A AKR1B15 ZNF248 TTC9 ACADM KLHL24 PLCD3 VTCN1 GLP2R EYA2 AP1G2 SH3PXD2B CAMK2G BOC RNF103
ISLR PRR15L RNF216 SECISBP2 CAMKK2 STK40 CRELD1 LCN2 BLNK SLC35H1 OTUD5 H4C15 NEBL PNISR IRF6 SYNGR1 ALDH3B1 PDCD4 CGN SLFN5 RNF20 CNTNAP3 CALCOCO1 TINCR RTN3
ARHGEF2 FAM219B POU2AF3 RAB31 SNX1 RCAN1 SLC16A13 CCDC28A ZNF862 ABHD3 KCNQ1 PGM2L1 OSBPL7 PLEKHG4 VWA5A GPT2 CCNDBP1 MLLT6 JMY MIA3 MOB3C KDM3A SLC15A2 STC2 RBM39
CES4A TRIM38 ZNRF2 RHPN2 FIG4 N4BP2L2 PBLD WARS1 ALAD RPS6KA5 MAN1A1 SGPL1 CHAC1 PSAT1 SYBU BCAS3 LDLRAD4 DHX58 PRCD APIP CEP70 DTWD1 MAF1 STXBP3 EFNA3
MAGEA11 CHD3 LOC102724560 BSDC1 COLEC11 SIRT2 HSD17B4 FOSL2 TMPRSS3 DCAF11 AVIL DIPK1A PYROXD1 TMC1 THBS3 SLC5A4 UBE2Q2 JDP2 PDZK1 XBP1 XAF1 KDM7A MSX2 RXRB CCDC146
SCNN1A TMEM242 SPRED3 TANGO2 DDIT4 YPEL5 RBL2 PLEKHG1 F8A2 GDE1 TBX3 SH2D4A SQSTM1 TXNIP TNFAIP2 RIMKLB ITM2B SELENOP GLYATL2 SLC2A11 THNSL2 VEGFA NMRK1 CD55 DNAL4
TP53INP2 SPPL2A C6orf132 ITGB6 CLDN12 BCL11B GABRA3 TMOD1 F8A3 SPINK8 AMIGO2 MCCC1 LMO4 SDCBP2 DRC8 CCDC91 TMEM45B TCAF2 SPTA1 C1RL SNAP23 DAPK2 CITED2 SERAC1 FTH1
RDH10 SLC16A4 ATG9B MVP ZNF76 CNGB1 VPS36 IL34 GRB10 IDH1 GSR METAP2 TSPAN31 GLRA1 JHY TTC39B MBTPS1 TAPBPL SLC1A5 C1S TCP11L2 CLIC4 ITFG1 EIF2D PDE4C
IQSEC2 ETFRF1 C4A IGBP1 C1QTNF9B GAD2 SPNS2 PATJ CA14 SLC29A3 CFB CES1 SLC7A5 IQCE SLC25A29 CYP4B1 SLC18B1 MAF GRPEL2 HMOX1 SLC7A11 IFITM1 LRP10 UBE2L6 NIBAN1
SLC39A11 RAB6A MOSPD1 EPHX1 AKR1B10 SCPEP1 TTC33 RASSF3 SHTN1 RNF123 SLC46A3 ALOX5 ZFAND5 ALDH3B2 BCL6 H3C7 MSI2 SAP30L TMC4 SLC6A9 PSD4 SPTSSA PLD3 TTLL3 FRY
TXNRD1 KIF21B SHBG SRD5A1 NATD1 DAZAP2 MTUS1 MYH14 DCAKD ARHGEF37 ZNF717 C11orf71 DNAJB4 CMBL TARS1 ADM2 DLX2 VAMP4 MEF2D PSPH GALM PPT1 MRNIP BPGM PPL
PPM1E SLC4A11 SH3BP2 ZBED3 AKR1C1 KLHL15 GSE1 ZNF345 AGFG2 CRYAB APOL1 PTPN6 RAB6C MRAS KCNAB2 PHYKPL EPB41L1 DRAM1 SLC35E2B SMIM14 GLUL TBL1X TAOK3 GPX8 ZFAND1
N4BP3 EIF1 NPEPPS UPK2 SATB1 IL9R ATOSA DGKA GSTM4 PELI2 CXXC1 STEAP3 GPNMB DNAAF4 GRAMD1C YPEL1 RASL11A GRIPAP1 BCL3 ALX4 SESN2 MUC20 MTHFD2 RAP1GAP CEBPG
MAFG GPR107 UGT1A6 FLG TNXB TMT1A HIBADH KIZ PSCA MAEL AHCYL1 CXCL16 VMA22 CHMP1B H2BC21 NBDY C13orf46 LEMD1 BTN3A2 SMIM29 PRDM1 TP53INP1 MB CALCOCO2 SLC22A13
ARGLU1 BKGD LRRC14B MSMO1 SMPDL3B SLC30A2 GLTP YARS1 ELMOD3 CASP14 VAMP5 PLD2 NSUN7 ECM2 FYRD1 FBXO25 WIPI1 HRK HGSNAT CACNG8 APH1B PIWIL3 ANKRD42 PRKAR2B MARS1
BHLHE41 GPR137B NPY1R KHNYN PPP1R21 TUBE1 SARS1 CYP4F3 RALGDS SRXN1 JRKL ZDHHC13 MTA3 PLIN4 ANKDD1A CERS4 ZBED1 MKX NFE2L1 EDNRB DQX1 CTSO MEF2A PCK2 MCEE
KRT15 NRROS VAV3 NMI SNX33 SUPT7L KDM4A LZTFL1 SOS1 BTC TPCN1 TAX1BP1 CYP4F8 SERINC5 RAB5A PLAAT4 MX1 FNDC7 STRA6 ASNS BTG1 RNPC3 ACAD11 MAP1LC3B WDSUB1
CCDC152 TMPRSS13 XPC ALPP TTC14 PFKFB3 TAPBP UBE2H NAALADL2 GSN IGSF23 PBXIP1 FAM107B ID2 HERPUD1 VAPA MIMS2 CYP4F11 KLHDC2 GLYAT SLC6A16 RGS18 SHMT2 OR2A7 CCDC191
NIPAL3 FECH HCAR2 ASPH XPOT RARRES1 YPEL2 PCMTD2 OPN3 ACCS TBCEL MKNK2 ABCC3 PTGR1 SLC8B1 EPRS1 TIGD1 CEBPA CARS1 WBP2 NECTIN4 ILDR1 NIPSNAP2 ACBD4 CCDC80
IFT140 TGM5 HID1 SP100 ASS1 KIFAP3 CHORDC1 STAT6 SGSM2 ST3GAL4 IARS1 ATP2A3 RGS8 IRF1 SDCBP GPRC5C WDR45 TMEM86A TP53I3 ARL4D OSER1 RAB11FIP1 TSEN15 GNG7 PLEKHA3
ZNF350 GRN SSBP2 CNKSR1 GSTM2 ANKRA2 PEX13 MBTD1 ANKRD11 SPACA9 UST TCHHL1 SCD CAB39L RNF144B NUPR1 TMEM53 INKA2 CLPS LMBRD1 DLX3 MXI1 BACC1 NANOS2 YIPF3
NRBP2

Down-regulated or lower (883):
AP3M2, GSPT1, SMYD2, COLGALT1, POMGNT2, CYB5B, MRM2, SLF1, NCAPG, RAPGEF3, ASH2L, PRIM2, POLE, AK4, GMNN, DDX11, PARP1, COQ3, CDH5, MYO1E, EGR1, SPATA33, LONRF3, RNGTT, TMEM201,
EXO1, BORA, KIAA1549L, DHODH, SCLT1, TIPIN, KPNA2, L1CAM, PALS2, GTSE1, NAB2, PRR11, TPX2, MASTL, PMCH, FSCN1, ARL4C, WNT10B, PHLDA1, TAF5L, SLC25A13, DNAJC2, CCT2, CSGALNACT1, PXDN,
TIAL1, MAP3K6, BUB1, ZNF273, WDR77, TFDP1, NCAPG2, BMAL2, FABP3, LOC112694756, WDR43, CCND1, GALNT18, ARHGEF19, ADAMTS12, TYMS, EHD4, SLC16A1, SHC3, PHKG2, PCNT, PADI1, SRSF10, AOX1, CLN6,
HAUS8, NPAS2, NUAK1, KIF18A, GRWD1, RUMY4, CDK5R1, MYBBP1A, CEP41, EPB41L2, CLSPN, SKIDA1, SACK1D, IPPK, TMEM63A, CRY1, KLF6, PNO1, BRI3BP, DHX34, SLC26A2, MFSD2A, YWHAH, USP1, NUP62,
RAD51D, PDCD11, CDC25A, RBMS2, CC2D2A, SNRPE, CENPL, TIMELESS, COL4A2, ANXA6, CDK4, EZH2, MED26, TOX2, RASSF3, FAM124A, GSG1L, FANCC, DLGAP5, FOS, ACTG2, TP73, IGF2BP2, GJB3, CMSS1,
NBPF8, NTN1, NDC80, LRIG1, VARS1, C11orf24, PTBP1, PPP5C, LYAR, GEMIN4, SLC45A4, RFC5, FANCA, KRT18, PLEK2, HPRT1, UBASH3B, CCT4, CDCA7, CS, HOXB13, SH2D5, NAGA, KIF18B, COTL1,
RFTN1, ZYX, AMER2, C1QBP, WEE1, IMPDH2, NAA50, SULF2, JCAD, CSPG5, CYCS, ANLN, TK1, CNOT3, ETNK2, IVNS1ABP, TMPO, PTPN1, TTC19, FMNL2, PRPF4, TUBG1, PDGFB, PALLD, DHDDS,
CCDC138, MYO1B, F2R, TUBB, MFN2, TRAIP, KLK5, MAK16, EFNA5, CAV1, RBM22, FNIP2, PTPDC1, ARHGAP10, HYCC1, SFRP1, MACROH2A1, ITGB4, OSBPL3, GABPB1, ZNF513, KLC1, ERFE, ARID5A, ZNF93,
SRGAP2, RCL1, CEP78, KLHL29, MYL9, SHISAL1, OXTR, HIP1, LAD1, PXMP2, VRK1, SUV39H2, SLC25A15, OLFM1, PGM5, SMAD6, PRDX4, ANKRD2, HOXC10, NDE1, CHEK1, TBCD, NFE2L3, ZNF180, SHCBP1,
MT2A, ELOVL5, MELK, AURKA, CCNB2, RRM2, UCHL3, DCLRE1B, VKORC1, POLR1A, PRC1, TCF19, PCBP1, PNPLA3, CCHCR1, TOP3A, TTF1, HR, MTA2, MAMLD1, ENC1, NCAPH2, TOX4, EEFSEC, KDM1A,
LMNB1, SPRED2, QSOX1, SRMS, CALU, METAP1, DSE, SPRY2, KRT81, IFNGR2, MYEOV, CDCA5, TIMP1, RAD54L, ACTR5, MPP2, ETV1, MAP4K4, SRSF1, GOT2, KNSTRN, NDRG4, TMEM97, NUP50, PPP4R3A,
FRMD5, CFAP91, MYH15, NOP56, BUB1B, DOLPP1, HDAC4, NOG, UBE2G2, NUP35, HS6ST2, EPHB4, PAICS, DNMT1, PLCXD1, CRISPLD2, SLC36A1, RUNX2, MUSK, GEMIN5, CDCA3, CD44, ACHE, SNAPC4, NDC1,
NPR2, PRIMA1, PCMT1, ZNF530, AEN, TCP1, GATA3, HAT1, SUPT16H, PIMREG, MSH6, FBXO5, EARS2, ETV5, ALDH1B1, AP2A1, MRPL3, SH3TC2, ZNF559, METTL13, SFXN1, MCMBP, RIPOR1, SPC25, FMNL3,
NOLC1, CBX2, SAPCD2, DEK, RACGAP1, HAPLN3, GLO1, KPNB1, TMX4, GRAMD2B, SYNM, DNAAF5, COPG2, PITRM1, KDELR2, EIF4G1, TSPAN6, RPP30, ARHGAP26, PMP22, CCT6A, PBK, MSH2, TMSB4X, SLC10A3,
BCL2, TMEM236, FASTKD4, CPNE2, FIGNL1, LRRC8C, ADCY7, IL27RA, SLC25A5, SASS6, RFWD3, TTC27, AREG, TYRO3, MAD2L1, MIS18A, CENPQ, RAD23B, PDSS1, PXYLP1, YBX3, MCM6, IL18, PYDC1, DEPDC1B,
TMEM158, EQTN, SPAG5, SIGMAR1, OXCT1, OLA1, TGFBI, CNTLN, SRPX2, PPP2R1A, SMC4, STK39, ESPL1, SLC35F2, PLOD1, TUB, FAM222A, CD83, HNRNPF, KIF4A, ZC3H7A, SLC16A10, SPDEF, PSRC1, EEF1A2,
RTEL1, PRTG, POLD3, CPA2, RIC8A, PTPRJ, ZWILCH, EXT1, ERRFI1, FANCG, SDC1, MCM3, YBX1, EIF2B1, HJURP, GPSM2, PLEKHG2, MYBL2, OLFML3, CCNA2, NR2F1, SKA3, MRPL37, UACA, RAD51AP1,
MAP2K3, TNNC1, MCM7, DIAPH3, ADD2, CHORDC1, SPRED1, CENPM, WDR5, DBR1, CDC20, HAS3, FLNA, CEP72, CHSY1, CLN3, WDHD1, TGM2, CCNYL1, TOMM40, WDR3, SMG9, TUBB6, SRPRB, PKMYT1,
CENPK, MCM4, TICRR, KRT78, ITGB5, FARSB, THBS1, TNFRSF12A, RAPGEF1, MEGF6, CALR, SRCIN1, PSMD12, RUNX3, BTBD6, TBC1D30, PSME3, RBMX, PFAS, TNS4, ENO1, CDKN3, ERCC6L, SF1, ADGRE5,
WDR76, C8orf74, HMGA1, TUFT1, RAD54B, CDC25B, TACC3, SGO1, TRMT5, GRAMD2A, MST1R, ARHGEF39, BDH1, LRRC3, RHOBTB2, PLK2, KIRREL1, METTL1, DGKD, CRLF1, CDC45, PALM2AKAP2, EMC1, CCDC88A, MBOAT7,
GPR65, GALE, C4orf46, ZNF738, PLEKHG3, GINS3, GINS2, CENPO, PSMD11, SPDL1, HROB, FANCI, OSBPL10, LNPK, ARMC6, JPT1, RBP1, TCOF1, NAT10, NRP1, HGH1, CALB2, SCD5, CCDC85C, KCNK2,
FOSL1, CCNF, NCAPH, RAB33B, PRSS23, CTDSPL, QSOX2, DDX56, SAAL1, ASF1B, ABCE1, NR4A1, SHISA9, SOAT2, KIF11, POLR1G, XRCC3, CARS2, RBM8A, ADGRB2, DPP9, UBE2T, PFKP, SLC29A4, TNNI2,
NAA15, RAD18, MCUB, ALKBH8, GCAT, SLC25A22, MGLL, CLPTM1, PPA1, ZWINT, TUBA1C, HOXA13, IRAK1, MRPS2, LBR, SLC25A25, PTGFRN, KIFC1, MCM10, ABCB7, IL4R, CDCA4, GPR153, KIF23, TXNDC5,
RPRD1B, RAP1GAP2, ITGB1, CDK2, CENPU, SHPK, CDT1, TOP1, MCM5, SLC25A19, GMPS, SLC48A1, UHRF1, CDCA8, NIBAN2, SF3B3, HNRNPUL1, CDC6, DROSHA, ARHGAP19, POLGARF, SDC3, CDC7, DDAH1, APLP1,
KPNA3, IPO4, RPP40, KLK6, P3H4, STT3A, APEH, ETV4, YIF1B, ERLIN1, LTBP3, DPF1, NLE1, NRM, BAG3, PLK4, ACD, APEX2, FIRRM, SMPD4, HELLS, MRPL40, POTEF, CHAF1A, RBPJ,
PER2, SLC39A1, NUAK2, TSPAN14, ELAC2, USP48, CORO1C, ANKRD33B, AZIN1, ADORA2B, AARS2, MED22, IL7R, SCAF4, ZFP90, DMBX1, PKP4, SLC20A1, POLD2, HSD3B1, GINS4, YWHAQ, RAB7B, PLP2, LHFPL6,
ELOVL6, NKRF, SERTAD4, CHAF1B, VBP1, IFRD2, SLC29A1, HSPH1, RNASE7, HASPIN, LRRC59, COMT, SPRY4, TUBA1B, TUBA4A, GALP, TPM1, RBM14-RBM4, TRIM28, XDH, CENPI, BNC2, EREG, TLN2, RPL7L1,
DUSP5, PA2G4, BLM, TUBGCP3, TUBB3, CLDN1, SLC1A3, TRIP13, DSCC1, LPCAT2, SCGB1D1, CENPA, RRM1, RGS12, STK17B, NETO2, SEC14L3, RBL1, NUCKS1, SARS2, SRRM1, PRMT3, HYAL2, CNN2, PTGER4,
ARHGEF10, PTGES3, MCM8, SYT8, WRAP53, CTNNAL1, COBL, NOP14, KLHL23, CD276, LY6D, RPN1, PLOD3, SNRNP25, SAMD4A, AMER3, CCDC34, HMBS, MRPL35, CDCA2, PABPC4, RNPS1, CCNB1, CEP55, MALL,
ADORA1, GPC4, DHTKD1, NOL11, MAPRE1, ZNF101, AKAP12, ILF3, ITGA6, PGRMC1, CHCHD10, E2F2, MYO7B, GPR3, KBTBD8, PEX26, PSMD2, CPA4, DENND1A, DAGLA, LIF, BZW1, GINS1, ITGA3, IQCJ-SCHIP1,
NOP58, CAMK2N1, EPHA2, DHX37, TTLL12, PYGL, NPPC, VAPB, THSD4, F3, UCHL5, DDX10, CENPN, VDAC1, CARD10, PCLAF, PEA15, DFFA, ZNF684, ZNF777, TOP2A, TBC1D31, ULBP3, DUSP4, TMEM41A,
CACYBP, NUDT21, CBFB, MYH11, ERAS, ZFP36L2, UBL4A, SPC24, OTUD3, MFGE8, RFC2, SUV39H1, FEN1, AKT1, HTR7, SLCO4A1, TANGO6, THRAP3, CTNNB1, PGAM4, WDR62, LAMA4, PDZD4, ZNF121, ITGA2,
PPP1R18, EPN3, P3H2, PPP2R2A, HRNR, U2SURP, PBX3, MOB3B, CAVIN1, ELL2, TRAP1, SPAG1, GBP1, PGAM5, ACOT7, KATNAL1, DCK, DUSP7, DONSON, INCENP, FANCD2, SHQ1, MTFR1, LETM1, MAP3K4,
FKBP1A, PLCG1, SOX13, KIF2C, GPR37, NF2, PADI3, DDX39A, ZNF695, PDIA4, TBC1D2, TPM3, MIOS, GOLIM4, TRIB2, FBLN1, ACTG1, PROSER2, AURKB, TSR1, KRT8, TRPM2, COPS3, BID, HAUS7,
NOTCH3, SLC35E3, SMYD3, MRTO4, TUBB4B, BZW2, FKBP5, CCDC86, FLII, ENG, NELFCD, RFC3, MARCHF4, PLK1, DBF4, PABPC1, PHF19, HSP90AA1, NUP107, C4BPB, MAOA, TGIF2, TLE3, CHERP, PLEKHA6,
USP43, MYH9, PDGFC, TAF4, NHERF1, POLR2D, KANK2, CSE1L
